Docetaxel (Trihydrate)_A498
Homo sapiens, Harmonizome dataset Tahoe Therapeutics Tahoe 100M Perturbation Atlas

Docetaxel (Trihydrate) perturbation in A498 cell line (Tahoe Therapeutics)

Set type: drug perturbation
Association: gene-drug perturbation associations by differential expression of gene following drug perturbation
Measurement: gene expression by RNA-seq

Increased expression (100):
ASPH, SPTBN1, HSP90AB1, TXNRD1, FRMD4A, IGFBP3, CD44, NPM1, CALM2, CALR, PLK2, MYH9, HSP90AA1, STAT1, SON, TOP2A, MKI67, EHBP1, NAV2, CCL2, CALU, MAP1B, MX1, SET, FAT1,
RPL26, RPLP2, TPM3, DCBLD2, SRRM2, CENPF, VCAN, FLNA, PDIA4, GLIS3, LAMB1, EIF3A, RPS2, ANXA1, IMMP2L, ANP32B, ARL6IP1, DNAJC5, RPS4X, RPS12, HSP90B1, RNF213, HDGF, CBX3, HDAC9,
PLOD2, ASPM, RSL1D1, RPL21, PTGR1, NFE2L1, SEM1, AKAP9, CANX, CP, NRP1, OAS3, RPS3, EXOC4, VPS13B, SLC7A11, RPL12, RIGI, RBBP6, SLFN5, CKAP2, COL4A2, IFI44L, PDAP1, DPYSL3,
HUWE1, NRP2, SMYD3, NLGN1, EIF4G1, ABCA1, GOLGA4, UACA, RCN1, DNMT1, CENPE, RPS17, SYNCRIP, HSPA8, TLN1, CLTC, RPL3, PHF14, RPS15A, CAPRIN1, RPL32, PNN, IGFBP7, METTL15, SLC35F3

Decreased expression (100):
FTL, B2M, RPL35A, NDRG1, POTEF, HSPA5, RAB1A, VIM, HLA-B, UGCG, P4HB, SOD2, RHEB, SCD, RTN4, AKR1B1, NAMPT, GAPDH, SPARC, MT2A, TIMP2, CYB5R3, CTSD, ATP13A3, HLA-E,
FTH1, EPS8, PTBP3, MARCHF6, RPLP1, RALA, CADM1, FMNL2, RABGEF1, ABTB2, TPT1, ZFP36L1, ADAM9, ITGAV, ZFAND3, ANKRD33B, DYRK1A, TRAM1, ANKRD10, TKT, ADGRG1, CXCL8, RAB2A, UBE2D3, RPS8,
GNAS, SPAG9, CXCL3, WAC, TPM1, NFAT5, RPL7, DENND4A, ANXA5, EIF1, IFRD1, RAP1B, SDCBP, RBM39, LITAF, PABPC1, FBXO11, QKI, TSC22D2, MTDH, MARCKS, PALM2AKAP2, CHCHD2, ATP5F1B, VDAC1,
NUFIP2, PARD3, TMEM165, ARL4C, UBA6, ALCAM, COPA, ADAM17, RPS24, KMT2C, INTS6, NFKBIZ, COTL1, KMT2E, PTP4A2, KCTD9, TFPI2, INSIG1, PTPRJ, SLC39A14, TMSB10, RPL31, TFG, YWHAZ, CTBP2
